Gene set: Genes Down-Regulated In Mouse Microglia During Aging PMID26001565
Species: Mus musculus
Database: Enrichr library HDSigDB Mouse 2021
Study: PMID:26001565
Set type: gene signatures collected for Huntington's disease research
Resource: https://www.hdinhd.org/

Genes (169):
Jag2, Pecam1, Tjp1, Tmem135, Nck1, Cacybp, Hsbp1, Cops2, Rngtt, Ctnnd2, Terf2, Iqsec2, Tspan14, Sucla2, Dnajb1, Rnase4, Hpgd, Irf2bp1, Tgfbr1, Wipf2, Ndfip2, Snn, Mrpl50, Anks6, Thtpa,
Scmh1, Msrb2, Tm6sf1, F11r, P2ry12, Il7r, Fam91a1, Gng2, Txndc15, Cdc123, Nap1l4, Srprb, Pnma2, Rnf25, Ssb, Tnfaip8l2, Rgs19, Pld1, Bbs9, Tpd52l2, Chmp1b, Vps4a, Bcl9l, Actl6a, Eed,
Tnfrsf17, Nup88, Galnt12, Endod1, Armc3, Amigo1, Dclk2, Aldh1l2, Vezf1, Rgs7bp, Ermp1, Zbtb44, Nrip1, Abhd6, Serpinf1, Usp2, Phactr4, Fer, Tm9sf2, Bach2, Stard8, Gpbp1, Arhgap18, Picalm, Ccdc12,
Adam17, Serinc3, Snrpb2, Selenop, Tmc7, Plcl2, Upf3a, Golm1, Sla, Zcchc3, Ankar, Paip2, Gmcl1, Map3k3, Dhx33, Dmac2l, E2f5, Fchsd2, Slc1a4, Kpna3, Ap3m1, Tmem144, Ncbp2, Ing4, P4ha1,
Cd164, Cul1, Slc16a6, Nrarp, Sgce, Nup43, Stk17b, Arhgap29, Rras2, Ppm1l, Mrps25, Sugt1, Rhot1, Sesn1, Yme1l1, Rgs2, Rbm5, Fam204a, Slc44a2, Ikzf1, Traf6, Ccdc90b, Slc40a1, Slc24a3, Sccpdh,
B4galt3, Tubb2a, Snx15, Enoph1, Cmtm7, H2bc15, Mrpl49, Stau2, Cib1, Tgfbrap1, Rcsd1, Rgl1, Sema4b, Foxo1, Arsk, Map2k1, Ogfod1, Sqor, Arsb, Armcx2, Glul, Csnk1a1, Atp8b1, Cdkn2aip, Casp2,
Prkra, Usp38, Clptm1, Fbxo30, Rnf141, Snta1, Il16, Rab6b, Slco2b1, Anp32a, Cdk5r1, Nek6, Cybc1, Nit1, Ccdc117, Bcor, Gspt1, Scoc, Ppm1e
